Organism: Rattus norvegicus
Source: Enrichr library DrugMatrix
Set type: genes differentially expressed in rat or human cells and tissues after a compound
Resource: https://ntp.niehs.nih.gov/drugmatrix/

Up-regulated or higher (306):
Acad8, Acadl, Acat1, Ackr3, Acox1, Acta1, Actn2, Adamtsl4, Adora3, Agrn, Ak3, Alas2, Aldh6a1, Alpk3, Ankmy2, Ankrd10, Ankrd46, Anp32e, Ap2m1, Apoe, Arhgap21, Arid2, Arl2bp, Atp5f1a, Atp5pb,
Atp6ap2, Bag3, Bckdk, Bhlhe41, Bpgm, Bri3, Btbd1, Bzw1, Bzw2, C1qa, C1qbp, Cacna2d1, Calm2, Camk2g, Casq2, Ccdc80, Ccng1, Cd36, Cd63, Cdc42, Cdv3l1, Cep85, Churc1, Ciapin1, Cisd1,
Cltc, Clu, Coa5, Col6a1, Coq7, Cox10, Cox18, Cox5a, Cox6a2, Cpd, Cpt1a, Cpt1b, Cryab, Crym, Csde1, Ctnnal1, Ctsd, Cul3, Cux1-ps1, Cxxc5, Cyp1a1, Dcn, Ddc, Dlat, Dlc1,
Dmac1, Dmac2, Dock9, Dsp, Dus1l, Dusp2, Dync1li2, Efr3a, Egln1, Egln3, Ehd4, Eif2b4, Eif4ebp1, Eif4g2, Eif5, Elp2, Emc3, Ephx2, Fam111a, Fbxw5, Fcgrt, Fhl1, Fkbp1a, Gabarap, Galnt2,
Gbe1, Gja1, Glul, Gnao1, Got2, Gpc1, Gpcpd1, Gpx3, Hadh, Hadhb, Herpud1, HIAT1, Hk1, Hnrnpk, Hprt1, Hspb6, Id1, Idh3g, Immt, Itga7, Itm2c, Ivd, Ivns1abp, Jade1, Jam2,
Jtb, Jup, Kat2b, Kcna2, Khdc4, Klc1, Klc4, Klf9, Pnp, Kmt5a, Kmt5c, Lamtor1, Laptm4b, Ldb3, Ldha, Ldhb, Lman1, Lmod2, LOC100125365, LOC690109, Lrp1, Ltbp4, Lypla2, Maf1, Mat2b,
Mdh1, Mdh2, Mfap5, Mfn1, Mgp, Mims1, Mlip, Mmp2, Mrfap1, Mrpl15, Mrpl18, Msl3, Mtus1, Mylk3, Nap1l4, Ndel1, Ndufa3, Ndufaf8, Ndufb11, Ndufb8, Ndufs2, Ndufs7, Nedd4, Nek7, Nfe2l1,
Nnt, Npc2, Npm1, Obscn, Ola1, Otud4, P4hb, Paqr6, Pccb, Pcmtd2, Pcolce, Pdk2, Pecr, Pgap6, Phospho1, Pik3ip1, Plcd1, Plcg1, Plekhb2, Pln, Pmpca, Pmvk, Pnrc1, Podxl, Poglut3,
Pola2, Pole4, Polr2c, Ppp1cb, Ppp2r1b, Ppp3ca, Prcc, Prdx2, Prkar1a, Prkar2a, Prph, Prps1, Psmc1, Psmc5, Psmd2, Ptgr1, Pts, Pttg1ip, Puf60, Pxmp4, Pyroxd2, Rab11fip5, Rabl6, Rack1, Ramp2,
Rbbp7, Rbm8a, Rbpms, Rcan2, Rere, RGD1561181, Rin2, Rnase4, Rnf10, Rnpep, Rpl12, Rps11, Rps3a, Rps6, Rps8, Rrad, Rraga, Rrp7a, Rtn1, Rxrg, Scn1b, Sdcbp, Sdhd, Serf2, Sesn1,
Sf3b2, Sh3bgr, Slain2, Slc16a1, Slc25a20, Slc25a3, Slc25a4, Slc2a4, Slc6a8, Sln, Smpd1, Snw1, Sod1, Sorbs1, Sorbs2, Sox18, Sptbn1, Srsf5, Stard7, Stau1, Dst, Sumo3, Tcp1, Thada, Tie1,
Timm23, Tle5, Tln2, Tmem126a, Tmem256, Tmem50a, Tmem65, Tmod1, Tnni3, Tns1, Tpm2, Tpt1, Trim5, Trim72, Tsen34, Tspan12, Tspan3, Txnip, Ube2b, Ube2j2, Ube2r2, Ucp2, Uqcrc2, Uso1, Usp14,
Vdac2, Vdac3, Wbp2, Wdr13, Ypel3, Ywhah

Down-regulated or lower (294):
Abca1, Abtb2, Acaa2, Acadm, Acads, Acot13, Acsl1, Acvrl1, Acy1, Adgre5, Adprhl1, Afg3l2, Ahdc1, Akr1a1, Akt1, Alkbh3, Amfr, Anapc11, Anxa1, Aoc3, Apba2, Apoo, Araf, Arf4, Arf5,
Arhgap8, Arl1, Armc10, Armcx3, Atp1b1, Atp5f1d, Atp5mc1, Atp5mc2, Atp5mc3, Atp5mf, Atp6v1f, Bckdhb, Bmal1, Bola3, Brd2, Bsg, Btf3, Btg2, Capn15, Cav1, Cavin1, Cavin3, Ccn2, Cd48, Cd74,
Cdk19, Chchd3, Chchd4, Ciao2a, Cidea, Ckm, Clns1a, Cmbl, Col4a1, Col5a3, Col6a3, Copa, Copb2, Cops6, Cops9, Cotl1, Cox7a2l, Cox7b, Cox8b, Csrp1, Csrp3, Cstb, Ctla2a, Cycs, Dapk1,
Dcxr, Ddx1, Decr1, Dennd5a, Depp1, Dnajc15, Dnlz, Dnpep, Dohh, Dph3, Dram2, Dynll1, Dyrk2, Eef1b2, Ehd2, Eif2s1, Eif4a1, Eif4e2, Esd, Faap24, Fabp4, Fam162a, Fblim1, Fmc1, Fth1,
Fzd5, G0s2, Gadd45a, Gadd45gip1, Gatad2b, Gdi2, Gnat3, Grpel1, Gspt1, Gsta2, Guk1, Gypc, H2az2, Habp4, Hacd1, Hcfc1r1, Hhatl, Hmga2, Hsbp1, Hspa5, Hspb8, Hspe1, Ibsp, Idh3a, Idi1,
Ing4, Isca1, Kank1, Kansl2, Kgd4, Khk, Kidins220, Kmt2b, Lamb1, Lamtor2, Ldaf1, Ldhal1, Lmcd1, LOC100910973, LOC312678, Lynx1, Manf, Mcee, Mcrip2, Mfn2, Micos10, Mpc1, Mrpl11, Mrpl30, Mrpl32,
Mrpl42, Mrpl45, Mrpl9, Mrps14, Mrps23, Mrps24, Mrps25, Mrps28, Mrps35, Mrps5, Mrps9, Msrb1, Mxd4, Myadm, Mybpc3, Myl3, Nars2, Ndufa10l1, Ndufa5, Ndufb10, Ndufb5, Ndufv2, Nfkb1, Nid2, Nipsnap1,
Nlgn2, Nme2, Nop53, Nptxr, Nrep, Ntm, Nudt3, Nudt4, Oxa1l, Pabir1, Pacc1, Pacsin2, Papss1, Pdcd6, Pdk1, Pdpk1, Penk, Perp, Pfdn5, Phb2, Phpt1, Pkdcc, Pklr, Pnpt1, Popdc1,
Ppp1r14c, Prc1, Psma1, Psma4, Psma5, Psmb3, Psmb7, Psmc4, Psmd11, Psmd6, Psme2, Pth2r, Pxmp2, Rab11a, Rab11b, Rab5if, Ran, Rangrf, Rbis, Rbm39, Rd3l, RGD1563521, Rhoa, Rhoc, Rmnd5a,
Rnaset2, Rpl10, Rpl10a, Rpl23, Rpl32, Rpl39, Rpl6, Rps15, Rps17, Rps19, Rpsa, RT1-Da, Samm50, Sdf4, Sdhb, Selenof, Septin2, Sert1, Slc35f5, Slc38a2, Smad5, Smim7, Snrpb, Sod2, Sparc,
Spink8, Stmn1, Swi5, Tacr1, Tagln2, Tardbp, Tbca, Tcea3, Tceal8, Tfrc, Timm10, Timm8a1, Timp2, Timp4, Tmem134, Tmem14c, Tmem223, Tmem38a, Tmem41a, Tnfrsf12a, Tnfsf12, Tnni3k, Tpm1, Tpm4, Tppp3,
Tram1, Trappc2l, Tsc22d1, Txndc15, Ube2g2, Ubxn6, Ufl1, Uncx, Uqcrh, Urod, Vegfa, Vim, Vps51, Wbp1l, Wdr18, Ybx1, Ybx3, Zfp330, Zfx

Gene list: Tacrine-24 mg/kg in Water-Rat-Heart-1d
